Organism: Homo sapiens
Source: Enrichr library LINCS L1000 Chem Pert
Set type: genes differentially expressed after treatment with a drug or compound
Resource: https://clue.io/

Up-regulated or higher (61):
- GAR1 (GAR1 ribonucleoprotein)
- DKFZP434A062 (uncharacterized LOC26102)
- MIA2 (MIA SH3 domain ER export factor 2)
- ACTL7A (actin like 7A)
- MPZL1 (myelin protein zero like 1)
- STAMBP (STAM binding protein)
- INTS9 (integrator complex subunit 9)
- ADCY9 (adenylate cyclase 9)
- ADH5 (alcohol dehydrogenase 5 (class III), chi polypeptide)
- LYST (lysosomal trafficking regulator)
- HDGFL3 (HDGF like 3)
- CARMIL1 (capping protein regulator and myosin 1 linker 1)
- ASRGL1 (asparaginase and isoaspartyl peptidase 1)
- ATRAID (all-trans retinoic acid induced differentiation factor)
- ITCH (itchy E3 ubiquitin protein ligase)
- KAT8 (lysine acetyltransferase 8)
- IDUA (alpha-L-iduronidase)
- SYNE2 (spectrin repeat containing nuclear envelope protein 2)
- RRP1B (ribosomal RNA processing 1B)
- GYS1 (glycogen synthase 1)
- TRIM13 (tripartite motif containing 13)
- IGHM (immunoglobulin heavy constant mu)
- ITGB6 (integrin subunit beta 6)
- ZC3H7B (zinc finger CCCH-type containing 7B)
- OPRM1 (opioid receptor mu 1)
- AQP1 (aquaporin 1 (Colton blood group))
- ALDH3B1 (aldehyde dehydrogenase 3 family member B1)
- LAMB4 (laminin subunit beta 4)
- SLC27A3 (solute carrier family 27 member 3)
- CLN5 (CLN5 lysosomal BMP synthase)
- TBC1D1 (TBC1 domain family member 1)
- AK2 (adenylate kinase 2)
- TM4SF1 (transmembrane 4 L six family member 1)
- CEP68 (centrosomal protein 68)
- HTR3A (5-hydroxytryptamine receptor 3A)
- STK38 (serine/threonine kinase 38)
- ALPG (alkaline phosphatase, germ cell)
- CLU (clusterin)
- CLDN7 (claudin 7)
- ENSA (endosulfine alpha)
- ADAM28 (ADAM metallopeptidase domain 28)
- ADAR (adenosine deaminase RNA specific)
- AMACR (alpha-methylacyl-CoA racemase)
- PPP2R5D (protein phosphatase 2 regulatory subunit B'delta)
- CDC14B (cell division cycle 14B)
- SIRT3 (sirtuin 3)
- TAF4 (TATA-box binding protein associated factor 4)
- POLR2I (RNA polymerase II subunit I)
- ATP6V0E1 (ATPase H+ transporting V0 subunit e1)
- NCR1 (natural cytotoxicity triggering receptor 1)
- FRZB (frizzled related protein)
- TGM4 (transglutaminase 4)
- MAPKBP1 (mitogen-activated protein kinase binding protein 1)
- ITGB1BP2 (integrin subunit beta 1 binding protein 2)
- ALG12 (ALG12 alpha-1,6-mannosyltransferase)
- LLPH (LLP homolog, long-term synaptic facilitation factor)
- COMMD8 (COMM domain containing 8)
- SLC26A1 (solute carrier family 26 member 1)
- CEP104 (centrosomal protein 104)
- CELF2 (CUGBP Elav-like family member 2)
- BICD2 (BICD cargo adaptor 2)

Down-regulated or lower (25):
- NOSIP (nitric oxide synthase interacting protein)
- ZNF814 (zinc finger protein 814)
- ATF5 (activating transcription factor 5)
- HEBP1 (heme binding protein 1)
- CHI3L1 (chitinase 3 like 1)
- FGF5 (fibroblast growth factor 5)
- ACTN4 (actinin alpha 4)
- KCND3 (potassium voltage-gated channel subfamily D member 3)
- BIRC3 (baculoviral IAP repeat containing 3)
- ICAM3 (intercellular adhesion molecule 3)
- CREB3L1 (cAMP responsive element binding protein 3 like 1)
- HNRNPDL (heterogeneous nuclear ribonucleoprotein D like)
- ATP2B2 (ATPase plasma membrane Ca2+ transporting 2)
- BRD4 (bromodomain containing 4)
- CALU (calumenin)
- ATP1B1 (ATPase Na+/K+ transporting subunit beta 1)
- ITCH (itchy E3 ubiquitin protein ligase)
- ATG9A (autophagy related 9A)
- TRAPPC3 (trafficking protein particle complex subunit 3)
- B3GNT1
- XPO7 (exportin 7)
- FKBP4 (FKBP prolyl isomerase 4)
- WASHC3 (WASH complex subunit 3)
- ITFG2 (integrin alpha FG-GAP repeat containing 2)
- ARIH1 (ariadne RBR E3 ubiquitin protein ligase 1)

Gene list: CPC019 MCF7 6H-BRD-K58288048-10.0
